Increased resistance to drug in THP-1, Dinaciclib 10.0 nM
Homo sapiens, BioGRID ORCS

KO of the hit gene results in increased proliferation in the presence of the CDK9 inhibitor Dinaciclib

Cells: THP-1 (Monocytic Leukemia Cell Line)
Setup: Drug Exposure, 21 Days, Dinaciclib 10.0 nM
Phenotype: response to chemicals
Library: GECKO v2 (CRISPRn, knockout, Cas9)
Format: Pool, positive selection
Genes scored: 21706
Analysis: MaGeCK
Hit criterion: Score.2 (p-Value) < 0.1 AND Score.4 (sgRNA number) > 3.0
Study: Vervoort SJ (2021), PMID 34004147

Hits (1765):
KEAP1 INTS6 CARS2 NDUFS2 CAD ATP5F1A AIFM1 IMPDH2 SDHC SMARCD2 PTPMT1 SLC7A5 GLRX5 HSD17B10 DHODH WDR18 DDX49 RARS2 PTPA MRPL23 PFN1 WDR4 POLG TUBB LONP1
COA7 LARS2 MRPL45 ATP2A2 SARS2 NDUFAF7 INTS13 SCO2 ASH2L FNTB SUPV3L1 WDR59 COX15 SMNDC1 ZRSR2 KLHL3 AHCYL1 METTL1 MRPL57 EIF4A1 NDUFAF5 RAB10 SMARCB1 MRPL39 PES1
GMPPB MRPL33 YARS2 RPP21 GATB PARS2 WDR12 COX5A CARS1 FLCN GET4 CDC45 NDUFB9 MTOR FPGS PPP1R7 TRMU ARID1A NUBPL VHL ZNF592 INTS8 HNRNPC TSEN2 ADRM1
MED21 VPS54 BMS1 RTN4IP1 COQ4 NDUFAF3 COA5 COQ2 CYP4V2 PREX1 NDUFS8 GTPBP10 POLR2M TAMM41 DNLZ NARS2 SCAF4 AFG2A MRPL17 AASDHPPT TSR1 RPF1 DR1 TRMT61A TMEM150A
PDSS2 PDE12 RFK GFM1 PGS1 FOXRED1 EIF2B1 ISCA2 UBE2L3 TSEN34 EMC1 IMP3 PSMD1 EXO5 MRPS12 MTIF2 SAP30BP MRPL3 DICER1 KAT7 INTS12 CDIN1 TUBG1 DAP3 TCAF2
TMA16 MRPS11 ELP6 KAT5 COX7C H3C15 MTO1 SNRPD3 MED18 RPTOR NDUFS6 EXOC2 COQ5 NDUFB2 COQ6 MTREX MYBBP1A INTS1 WARS2 MRPL21 NDUFA1 SNAPC2 NIPBL SEPSECS CEBPZ
COA3 TDP2 HNRNPD ATP13A1 MRPS6 RNF113A HIVEP2 MIR595 LRPPRC ELP5 COX11 EP300 TAFAZZIN DAD1 RHOA NDUFA13 RPP14 WDR75 PET117 EXOSC4 PGD ZCRB1 HSPA8 MEX3D MRPS17
MYC RPL5 FASTKD5 NGRN HEATR1 MRPS14 MRPS18A GRWD1 GLT8D1 YEATS4 SLC1A7 MEAF6 STRAP LETM1 MRPL43 TMED2 ARID2 MRPS16 PET100 PPP1CC CMPK1 DSCC1 RHEB UNC45A MRPL44
TARS2 RPS27 NDUFB11 VPS29 KNTC1 VTCN1 ELP3 NDUFB5 ITGB4 MRPL16 STK11 BCS1L ENO1 102465752 RPL38 RBM33 EEF2 KMT2A ERCC2 ADAT2 UTP20 RBBP6 NAT10 PFDN2 CDK6
GEMIN4 BUB3 ATP5PB DNAJC9 MCMBP CFAP298 PAPOLA MAX SSBP3 MRPL34 LAMTOR2 NRAS DHX33 UQCRQ PIDD1 USPL1 PSMB10 SORCS3 NAA10 POLR3B EFTUD2 NOPCHAP1 GGPS1 RPE TMED10
OIP5 KRTAP4-4 NMNAT1 UFM1 UBA5 HDGFL2 RPL12 ZNF98 PDSS1 CCNA2 PPP2R1A INTS5 MRPS10 CTPS1 LDLR GCSH RBFA IL36A COX7B NFYC PDPK1 TTC27 THG1L GATC DDX43
MTG2 HSPD1 DARS2 WDR24 MRPS30 CCNJL GTF2E1 SSB TRMT112 HARS2 TAF11 ATP6V0B TACR2 DLST VSIG1 SOD2 C11orf16 KCNQ4 TUFM KHDRBS3 PSMD12 ELL EXOSC1 MLX MYO18A
PFDN6 TSFM BRIX1 RPIA PDCL3 MRPS25 VPS52 METTL3 SP1 SLC4A7 HCCS MRPL27 QKI CHORDC1 MRPL32 KTI12 DPP9 ING5 THAP12 PPIL2 STX18 DAZAP1 PPCS RPL22 TBCC
RAD9A RCE1 NSMCE4A ABT1 DIRAS2 PACSIN2 PIM3 NDUFC1 ITPRIPL2 ZC3H8 RPS18 PMF1-BGLAP PHB2 WRAP53 PRELID1 EIF3B COX6C ATP6V1B2 ZNF444 AFTPH SEM1 METTL23 SLC25A46 PDCD2 FTSJ3
GRB2 AP2S1 YBX1 CYCS G6PD FNTA SACM1L CTCF RPL28 NIFK NDUFB7 COASY HNF4G GTPBP8 GALNT8 FITM2 MRPL54 TAX1BP3 DRAP1 RBIS CCDC190 MVD CDIPT PSIP1 GALM
NADK2 POLR2K NUBP1 GADD45GIP1 CD4 RPUSD4 TTC5 RTCB PSMD13 TAF7 MIR4458 XDH NDST3 PPCDC DYNC1H1 NUDT18 DNAJC17 NKAP LTO1 POLR1B NUDCD3 IARS1 SLC39A6 ATF4 SUCLG2
RPL27 CEP57 GLRX3 BSDC1 FOXK1 MYH9 TEFM TRMT5 SRP68 SDHD ENPP2 DNAJC11 ELP4 SNRNP48 HCFC1 SLC2A11 ESF1 FBXO11 POLR1C UBTF EEF1G DYNLL1 HJURP MIR640 SUPT6H
CTU2 BLTP2 SDAD1 NR2F6 HSPE1 ADSL ANXA8 MIR6770-1 KIF2A CNEP1R1 COX18 NDUFA12 MYPOP NHP2 INTS2 LEFTY1 TMEM191C ERAL1 MTHFD1 GRSF1 HNRNPU GCLC TUBD1 TSR2 DNAJA3
NOL9 TRNT1 DDX11 XPO5 MRPL53 MIR1303 ATP5MF-PTCD1 CAP1 GFER RSPRY1 DBR1 COQ3 NDST4 ROMO1 PDCD10 NARS1 OR1L6 TBCA FOXRED2 NUP58 SLC35A2 RPL18 TMEM258 BRF1 EIF3F
NDUFA9 PRSS37 DOLK UTP14A VPS4B MAN2A1 TNNC1 FLJ22184 ATP5F1D NOP10 GINS3 PSTK SPAG7 RPS14 MIR6076 PPP4R2 KCNIP2 GOLGA7 GTPBP3 MARS1 ACO2 CCNC TMEM220 RDH11 TRAIP
ATP5IF1 TXN NDUFAF4 CENPN GTPBP4 PAICS SPIB TEX26 FNBP4 RP1L1 SMARCC1 MRPS21 MRPS22 MIR17 PYROXD1 DEFB106A RCOR3 CYP4A22 HMGB1 NDUFV1 NDUFS5 ATP6V0A4 NDUFAF1 ATP1B3 DTHD1
SLC25A3 PMVK MIMS2 MMD ATP6V1D HIBCH BYSL MMGT1 DHX15 EIF2AK4 PTPRF ICE1 NIP7 DDX10 ATP5PO LRRC38 CDC40 MIR6889 PRAMEF8 ABHD4 HSCB RPL26 UCN2 TIMM22 MCL1
ANKRD18A SMG5 TTI2 XPR1 MRPS28 SPECC1 PAK1IP1 MLST8 SART3 VARS2 MRPL47 SMU1 UXS1 HHATL CDK2AP2 WDR5 OR9Q1 IPO13 PPIH MED23 EIF4B TMEM254 POLG2 OR2T35 RNF5
ADNP TRARG1 CHN1 PARP1 ZNF223 PPP1R15B NSMCE1 SKIC8 HMGCS1 MRPL10 AZIN1 ZNHIT6 BTAF1 SLC35F6 CXXC1 SNX21 RBM8A ZNF507 GLS RNGTT FARSB ANGPT1 GLRX CPNE2 VCF2
IPMK MRPL35 DPP6 TRIAP1 TOE1 OCSTAMP UTP4 MED6 RAE1 FH SPTLC1 BEND3 SEC61B RPLP2 SRP54 EXOSC5 SMPDL3B CELF2 CCNL1 MYADML2 CCDC93 OSGEP RFNG UQCRC1 ZNF280D
USP17L3 DRAM2 KDM5C DUSP12 LTB LAGE3 NPEPPS INSL6 TRIP12 LIG3 SEC14L1 EIF2B4 POLR2D TRMT6 AFF1 ARHGAP44 POLE4 HELZ HARS1 NUP88 RAPGEF6 HIPK3 FARSA FAM53A DCBLD2
TFB2M DDOST MED16 ATP5MF WAC STAG2 WDR1 CSNK2A3 IQGAP2 BUD23 DNAJC25 COA4 PKM GRIK5 WDR36 NDUFB1 FBXL18 DOT1L TBC1D20 LCNL1 VEZT DDIAS CYB5B GNG5 RRP9
SLC37A2 RITA1 MAD2L2 RTL4 ACTB ETNK2 CDC37 MIR1-1HG GFM2 AARS1 GTF2H4 ZNF410 PELO AWAT2 C6orf118 TNFSF13 OR1L8 ACTR2 DSC2 NOB1 MCPH1 IFTAP KCNJ12 EIF2S3 BSND
TBL1Y C11orf86 H2AB1 PRMT5 WDR88 DIRAS1 PSMG2 AACS ATP5F1B CRADD NOP9 DMAP1 PLXDC1 UMPS ZFP69B FBXL22 SNRNP25 CCT5 YBEY MRPL51 U2AF2 U2SURP SNRPA NDUFS1 MEN1
ALAS1 RBBP4 LAMTOR5 CSNK1A1 ATP6V1E1 RPL4 HNRNPK UFSP2 MIR653 RMP24 MIR6730 NFRKB FAM171A1 ANKRD12 PGM3 MEPE TIGD2 LBX1 PGC TM4SF18 OR56A3 MIR378B PCID2 TSPAN7 PPIAL4A
SLC25A26 CUL4A TOP2A UBE2M NOC4L AARS2 CEP152 KCTD11 MIR6768 UQCR10 PTH1R YEATS2 MRPL15 EPRS1 MTERF4 MTRNR2L3 DENND4A HRAS EPHA4 ESCO2 GPC1 ESRRB CCNF OTULINL ERCC3
MIR3908 CYP4F2 TRIO ADIPOR2 PYGM WDR82 APOH ADAM12 MIR6761 NDUFAF6 NDRG3 ZNF850 STARD3NL MAU2 MRPL38 TMA7 PMPCB DOHH DCAF1 GAPDH UXT FARS2 ICOS KLHL24 UQCC3
RPGRIP1 PDXK AGAP4 CSE1L INCENP MRPL18 TDRD6 RECK EIF2B5 HYPK FEM1A TYMS KMT2B TTC1 NFYB RNF20 NOP2 PLD3 PIP5K1B TDRP ELP1 TRUB2 METTL17 CD7 BRD7
PTAR1 RPUSD3 PAH ISG20L2 YRDC PPIE CERS2 PALM RCC1L HSF4 KRTAP9-9 MTCH1 ODAM TGIF2LX FAAP24 EXOSC7 ENO2 PHYHD1 MIR6798 SCGB1A1 PPA1 MRPL4 SLC17A2 OR2H2 STRC
C8orf44 CENPBD1P SIPA1L2 MARVELD2 REST DENND5A ABCF2 NR2C2AP MED12 MBTPS2 PDE6D DNAH3 PCDH1 LTV1 UBQLN2 LINC01750 HMGB3 FLACC1 NCOA5 B3GNT9 NOP16 RRP12 CCL16 PDCD7 PNO1
SDHAF2 CBX2 PPP1R11 EIF4G2 POM121C RANBP3 ISX MIR211 FAM218A MIR6878 IGF2BP1 SRM PABPC4 PPP4C NAMPT MED9 TMEM202 RANGAP1 KIN PPARGC1B RARA NPTX1 MAPKAPK5 AGR3 SLC7A1
DTNA IRF2BP2 ZNF22-AS1 HMGCL MIR4720 MRPS9 TIMMDC1 ZUP1 FRY FTHL18P NDOR1 IQCB1 ZNF622 PPAT NCAPG GUK1 PNPT1 DCTN1 RPS26 SHANK1 VCPIP1 CKS1B EFHC1 UBE2J2 RPL18A
SSU72 EXOSC6 ARID1B MRPS34 EPC1 INTS15 TAF1D GLB1 NDUFS3 TBC1D15 ZNF774 ALG1 MASTL VBP1 RANBP1 RICTOR RPS25 INSIG1 MNAT1 PLCH1 NAPG HSPB6 TSLIG1 ERMP1 GNL3
TNS1 NOP56 NDUFB10 ZMYM3 NRGN FOXC2 HELQ GLI4 RPL36A STARD6 DISP2 MDGA1 TBCK MARCKSL1 NEXN STAT5A CENPA NCAPD3 LSM11 DDX21 PRPF40A ELAPOR2 MTCL1 TRIM28 OCA2
NOL6 AP1B1 TAF1C NCOA2 SHQ1 CDC16 UTP6 ING2 DCPS ZNF143 CDKN2AIP MED22 EFL1 SF3A2 CNOT4 NCAPD2 MED26 TAF12 EIF2B3 MIR4315-1 BMAL1 TRIT1 LAMA3 GNL2 DLK2
MX2 TCEAL6 MED1 PFAS LAMTOR1 ABHD11 PDS5A ATAD3A EIF3A WWP2 SLC25A32 ZNF699 DNMT1 JRKL LIPT1 NBEAL2 RASSF3 SLMAP ERF HHEX ICA1 MRPL49 MYBPC1 BCLAF1 VAMP7_X
PARD6G PCNA CEP43 OXGR1 IPO8 ARL6IP5 SURF6 SLIRP CTDSP1 CLTC EEF1E1 NECAB3 NELFB TSEN54 THOC3 DDX5 BORCS7 MUL1 NDUFB4 AHCY ALPL PLEKHG7 PPP1R12A CABP1 MED7
KDELR2 DDX55 LRCH4 CRLS1 AP5S1 CMTR2 ELAVL1 HP RPS4X RAMP1 VMAC HIC2 EIF3G BAZ1B ZNHIT3 EPHB1 HERC4 MRM2 GLYCTK TADA3 SDHA ZNF248 GIP FKBPL MTF1
ZNF7 DHFR2 PSMG3 DNAL4 LAPTM5 DDX59 URB2 TRIR EIF3C NUBP2 CLN8 FGF21 CUX1 EIF1AX MIR6851 RRP36 IPO9 TNPO1 PDC FDXR MFN2 SETD7 MIR5196 PGAM1 PIM2
LSM12 AMIGO2 RACGAP1 ZBTB5 PCBP2 MIR3675 IFNA10 ECE2 CTNNBL1 NDUFV2 NAA50 RPS28 GCN1 DCD TSNAX DDX51 CITED4 CCDC117 HOXA1 MIR1273C SHKBP1 DDX47 MEF2D TMTC4 NDUFA6
RIC1 LHX4 LYPD1 TKT SLC3A2 HIGD1A SLC17A9 ELOVL5 HYOU1 ZNF875 DHX38 TIMM44 SPTSSA IRF8 DDX41 SLC22A13 RWDD2B BRF2 GEMIN2 SSRP1 ANKZF1 FNIP1 RMP64 UTS2R DENND2A
RAB31 AP1S3 USP1 DPPA3 VPS53 RBM3 MAP1LC3B H4C14 PMPCA RASA1 OR4D2 CRYBA4 NEBL H3C2 SSH1 SLC35B3 WDR77 RPS17 UCK2 SYNJ1 PMEPA1 TFAM GTF3C5 GATD1 RPL19
DARS1 AURKAIP1 HNRNPA1 OR2W3 PSG4 OR5P2 PINX1 PSMC1 BICDL2 POLE2 KLRB1 ACTR6 SPTLC2 NUDT21 IP6K2 TBC1D4 TRAF7 VMA22 MAP1S SLC4A11 SEPHS2 RFX3 RNF148 JPT1 PARP2
IL6 TIPARP PRDM16 FRMPD1 PTPN20 SLU7 POLR3A SUPT16H HAUS1 IFNGR2 TRAPPC14 WNK1 TTBK2 BACC1 HECW2 LIPM VPS9D1 ZCCHC7 KLHL8 TFAP2C WLS REXO2 RSL24D1 ABHD10 ZMPSTE24
PSMD4 SEC23B EIF1AD GTF3A SRSF7 CCND3 GAK SESTD1 SNRPB SOCS4 TTC39A SHROOM1 SNRNP27 IRX1 OR13G1 TAF8 ASIP CBX5 TARM1 FERMT2 DPY30 SNX16 NCK2 CFAP47 MRPS27
MRPL41 CCDC86 DENND10 COG7 MED10 WDR25 ROS1 OR52I1 TMEM17 PLEKHG2 MTAP ICMT MIR3159 ORC5 TRIM52 LYZL1 GLO1 LEMD3 ZNF239 ADGRE5 SUB1 AMTN TSEN15 GPRIN2 SLC25A28
NR1H4 COX16 LINC02907 QARS1 HOXA10 HGD CYLC2 AMER3 NLRC3 OR2J2 TGS1 FASN PARD3 ZFHX4 OR5M9 EHBP1L1 EXOC1 TLNRD1 GABRA1 HSP90B1 EIF2AK1 APOL2 NCCRP1 WDR3 MIR3134
TGFBR1 FKBP9 NAA38 ARHGEF39 ATIC HEPH KRT7 SPCS2 FBXO15 GFPT1 RLN2 LURAP1 PDRG1 LIPA PROKR1 COXFA4 FSTL3 SLC6A15 NLRP4 OR6T1 ANKRD45 TASOR GPC5 APIP RMND5A
TTF1 DRAXIN ZNF626 ALMS1 MIR5089 TIMM50 ATP7A PSMA5 FAM216B LCN8 ARHGAP45 TBCE C3orf38 HPX KANK4 RPS23 SIN3B SRPRB ZNF12 NKG7 INTS7 MIPEP TFRC RAB5IF MTCL2
PRSS54 MAK16 THAP6 CDKN3 FCHSD2 RAD51 TEAD3 TMEM119 EDN2 SAXO4 ASB14 SLC25A14 COPE SNTB1 PTDSS1 PDF SAPCD1 ARHGEF33 TTLL6 BOLA3 NSF SLC25A1 COX8A RPL30 OTOG
SFTPC HSPA5 FCHO1 SMYD1 NDFIP1 KDM4A CRABP1 IL33 NRDE2 CD300LG SPATA31A1 CA5B CDC123 PEDS1 PLXNA3 CATIP TRAPPC3 ZIK1 CNFN BCCIP RNF144A CHRM5 GSTM4 ISCU HNRNPDL
FBL RRN3 TIMM10 SNUPN DLD GZMK TOR2A GPHA2 ANKRD6 WDR55 PRELID3B ARL14EP PSMC4 MEST SCML4 IK SIRT6 GYS1 TOR1AIP2 RNASEH2C PLEKHS1 MIR661 FOXR2 PABIR1 NFE2L2
GYS2 COPS2 POMK AKAP5 ZNF514 POLM ST6GALNAC1 DAPK3 PHETA2 SLC22A23 CD99_X MIR450B 100616145 H2AJ SEMA3E SYMPK NCBP2 H2AC17 DIMT1 QSOX2 CCT2 ARMC5 HELLS ST7L DCSTAMP
ZBTB20 ADCY3 PRMT1 TUBA3C SFXN4 OR4Q3 RRP7A KAT6A GOLGA6L10 NDUFB6 MRPL36 IGFL4 OR7C2 CTIF NEUROD1 POM121 PPFIBP1 UROS VENTX ASB8 GSTM3 CASP3 USH2A ABHD17B AHSA1
TXN2 DUSP23 PCBP1 PIWIL1 HID1 SH3TC2 LY6G6F FASTKD4 RNASE1 ZNHIT2 UPK3BL1 LIM2 ENPP6 WASHC2A CDH19 BLOC1S2 ZNF174 FBXO27 TMEM161B EXOSC3 DTL DDAH1 MIR766 SUMF2 KLF4
TRIP13 NUP85 NSMCE3 PSMB4 NKTR AP4E1 THEMIS2 PPRC1 SLC20A2 PPP1R12B ATXN2 SYF2 TUT4 PMAIP1 TBX10 PPP3CA PECAM1 GANAB MAL2 PGGT1B DPPA4 ADPRH ZNF736 PCED1B PDGFA
SLC22A8 GALC TRPM4 PI4KA OLFML1 COX4I1 NOTUM MIR503 KLK5 NDUFA11 SNAPC5 ACD NTM MIR4420 MORF4L2 YARS1 CBX8 SCN4A FCF1 DHRS3 PAIP2 CLDN18 NUP35 ODR4 MARK1
DNAJB13 GABARAP CDH16 NRG4 PAXIP1 BPNT1 TET3 SLC71A1 CHD2 ARL4A KARS1 SCRT1 SPIC UQCRB MIR550A1 ZBTB48 ZNF616 FRRS1L CAMK2N2 ARHGAP1 AK5 ZNF385D AK6 TEX30 PEX26
DNAAF10 MIR5583-1 SIRT1 GTF2H1 BAD CCDC136 EXOSC2 ABRAXAS2 KRT84 SLC22A16 POM121L2 BRPF1 RAB39A MIR182 ATXN1 PDLIM2 RPL6 BCL9L PCDH15 GPR85 BORCS8 VAMP2 POFUT1 RPS15 VKORC1
ZC3H4 MIR6894 MIR549A FOXL3-OT1 ZNF148 MTRF1 PLD4 GEMIN7 PDE3A CALB1 IREB2 POLD2 EIF4G1 DCTN5 HNRNPH1 PKNOX1 H4C11 MIR3670-1 ALB SNRNP35 HMGN3 ZNF33A HLA-DRA CRCP RNF111
ATP1A3 USP50 RDX MIOS EARS2 TLK1 MDN1 SIN3A ASXL2 MIR1343 NUP214 GTF2H5 KCNMA1 CREB3L3 SCAP CENPB ADGRL1 SPHK1 YOD1 HPD RGS16 MIR8085 GEN1 TVP23A CEP97
TIMM23 GOT2 PSMB7 LEFTY2 CABYR MN1 KRTAP19-4 PCNP LCN6 SPPL3 PIK3R5 OR51S1 CC2D2B TAP2 POLR2I ADAMTSL3 CAPN1 TATDN3 ECT2L KIAA1755 DNAH12 JMJD6 CDNF UBR5 CTNNBIP1
LSM7 GNB1L PEX6 PRPF38B ACTL6A ING3 NEO1 GTF3C2 KIDINS220 MRTO4 SPATA2L METTL14 ANAPC10 CASP6 NCAPH CLEC4F ZC3HAV1L TMEM70 STING1 COG6 NUP188 EIF4A2 PHPT1 NECAP2 KLHL32
SWSAP1 PTER MARCO ZHX2 AGTRAP ZNF205 KCTD4 LYRM2 NCMAP TAF3 CPQ ENG PKP4 BAK1 CFP ADGRG2 DSC1 NFKBID NDUFA8 ZNF138 CARM1 PNMA8B DIS3 S1PR5 TMEM175
SEC23A TTPA DNAJC5 MBD6 IL18R1 ZNF512 UNC13C MRPL20 RASSF7 HNRNPM EXOSC8 PPAN SHC2 HTR3E ELAC2 KRTAP19-3 MIR4444-1 HVCN1 CAND2 TP53AIP1 HERC6 ZNF26 DBF4 ISCA1 H2AC6
ACTN4 PLOD1 SDC4 BARHL2 GEMIN5 TBL3 APOA4 MIR2116 MIR147B PRAMEF18 SON HES5 MYBL2 CCDC74B SPATA31A7
